Itk knockout mouse GSE12465 sample 1995
Mus musculus, Enrichr library Gene Perturbations from GEO

Study: GSE12465
Set type: genes differentially expressed after knockdown, knockout, mutation or overexpression of the named gene
Resource: http://www.ncbi.nlm.nih.gov/geo/

Up-regulated or higher (323):
Id2 Stat4 Sptan1 Gm10268 Gm5805 A630038E17Rik Rnf145 H2-T23 Filip1l Rpl17-ps10 Ccl5 Neat1 Cblb Lat Thy1 Fbxo33 Izumo1r Itgb2 Mndal Kbtbd11 Cst7 Ifih1 Tnfrsf4 Fmnl3 Jpt1
Rnf125 Ftl1 Crtam Malat1 Il7r Bcl2l11 AI467606 Cxcr6 Efhd2 Pin4 Smpdl3a Rbx1-ps Cox4i1 Cd74 Sash3 Tmem160 Fxyd5 Cd69 Rps21 Gabarap Gstp1 Rpl36 Lrp10 Selenos Egr1
Itm2b Zyx Entrep3 Ywhab LOC630855 Ifi27l2a Klra3 Eomes Ghitm 9530029O12Rik Cggbp1 Tmem123 C78339 Adcy7 Arl6ip1 H2-Eb1 Ctss Rpl26 Laptm5 Sem1 Arl6ip5 Selenow Hopx Il4i1b Ndufa1
Sh3bgrl3 Uimc1 Igkv6-23 Cd3d B4galnt1 Chaserr Ebi3 Cdc42se1 Lgals3 Fhip2b Smap2 LOC433053 Bptf Rpl19 Ubl3 Gm3150 Flna Arpc3 Sidt2 Tent5c Dazap2 Gpr183 Plac8 Brk1 Lilrb4a
Cnp Ms4a6b Rpl22l1 Mylip S100a4 Nek7 Ubr4 Rpl28 Bcl11b Ifi205 Rps23 Rps14 Mzb1 Satb1 Icos Gnpda1 Igh-VJ558 Spata13 AW112010 Cstf2t Cnppd1 Cxcl10 Tspan9 A130071D04Rik Gimap4
Rpl18 Cish Prkcq Rps7 Rgcc Rplp2 Ndufa13 Rnf149 Atp6v1d Hp1bp3 Ighg Nab1 A630023P12Rik Fryl Ubald2 Gm10335 Arhgap45 Sesn3 Gramd4 Psenen Man1a Btg1 Syngr2 Rnf19a Rheb
Srrm2 Sun2 Tapbp Jak2 S100a10 Zfp36l1 Lamp1 Pitpnm1 Tmsb4x P2ry10 LOC100504120 Tcp11l2 C230085N15Rik 1200015M12Rik Xbp1 Fyb1 Rpl27 Rpl36a F2r Iglc3 Pros1 Psmb10 Ifi211 Ptpn22 Tspan14
Serpina3g Nudt3 Noazfp Gvin1 Rps27rt Gm4076 Egr2 Ms4a4b Ptpn18 Pde3b Dennd5a Eeig1 Ago1 Stk17b Dync1i2 Ddx3y Pf4 Ypel3 AU020206 Akr1a1 Gbp3 Cd52 Gm5526 Rpl38 Abracl
Gimap3 Ptger4 Uba52 Lasp1 Sytl2 Ifitm3 H2-Q7 Grn Gzmk Cotl1 Gbp7 Iglc2 Eif3k Rps10 Rassf5 Il2rg H2-Aa Gm6788 Jchain Ifitm1 Phlda1 Myl12b Cxcr3 D630039A03Rik Rasa1
Nfkbid Arpc2 Lpxn Prr13 Ctsw Bola2 Sgk1 Rpl37a Ndufv3 Agfg1 Pomp Nptn Tgtp1 Ythdc1 Cyfip1 Itm2c Trim30a Tnip1 Ccl22 Crlf2 Pde2a Rpl17-ps9 Gnai2 Casp4 Jarid2
Cd2 Gm8615 H2-Ab1 Bcl2a1a Mcl1 Pptc7 Rnf213 Hdac1 Ctbp1 Hsd17b10 Rpl34 Nfkbia Slfn2 Rps15 Ppp1r18 Mapkapk3 Gpr18 Ifi209 GM19558 Ifitm2 C030046G05 S100a11 Tnfrsf13c Rpl37rt Cd82
Jund Rnf19b Mreg Spp1 Mrpl52 Romo1 Tnfrsf18 Myl6 Tmem50a Btg2 Ms4a1 Rab4b Fau Eif2s3y Fyn Igkv8-30 Ndfip1 Rbpj Mpo Rpl12 Trat1 Peli1 Baz1a Stk4 Lcp1
Edc4 Tmbim6 Rpl35a Rnaset2a Dnaja1 Cd53 Cd83 MARC2 Rps24 Gimap8 Pdcd4 Irag2 Stk10 Rpl27a Ms4a4c Ndufa3 Ddx17 Itga6 Cnn2 S100a6 Dgkz Gata3 Tprg1l

Down-regulated or lower (277):
1110004F10Rik, 3000002C10Rik, A130040M12Rik, Acot10, Acot9, Actb, Actg1, Actn1, Adsl, ADSS, Ahcy, Aifm1, Arhgdia, Asf1b, Atp5f1a, Atp5f1b, Atp5f1c, Aurkb, BC094435, Bccip, Brix1, Btla, C1qbp, Ccl3, Ccna2,
Ccne2, Ccng1, Ccr7, Cct2, Cct5, Cct6a, Cct7, Cct8, Cd200, Cd6, Cd8a, Cd8b1, Cdc6, Cdca5, Cdca8, Cdk1, Cdk4, Cdkn1a, Cdt1, Cetn3, Cks2, Clptm1l, Crabp2, Cse1l, Ctps1,
Cyc1, Dapl1, Dck, Dctpp1, Ddias, Ddit4, Ddt, Ddx1, Ddx39a, Ddx3x, Dek, Dhx15, Dis3, Dnajc9, Dpy30, Dut, Ect2, Eed, Eef1e1, Eif2b1, Eif2s3x, Eif3d, Eif3m, Eif5a, Eno1b,
Erh, Ero1a, Exoc2, Ezh2, Ezr, Fabp5, Fbl, Fbxo5, Fen1, Fignl1, Fkbp3, Gapdh, Gars1, Gbp2, Gbp6, Gcsh, Gemin6, Gm10709, Gm12508, Gm16374, Gm17748, Gm2223, Gm2606, Gm2710, GM3601,
Gm5643, Gm6756, Gm8096, Gm8225, Gmnn, Got1, Gpr171, Grpel1, Gtf2e2, Gzmb, H2ac23, H4c3, Hat1, Hk2, Hmgb1l, Hmgb2, Hmgn1, Hmgn2-ps1, Hnrnpa1, Hnrnpab, Hnrnpdl, Hnrnpf, Hpf1, Hprt1, Hsp90ab1,
Hspa14, Hspd1, Ifi47, Ifng, Igtp, Irf4, Irf8, Kars1, Kpna2, Ldha, Lig1, LOC100503055, LOC381765, Lrrc40, Lsm8, Lyar, Mad2l1, Magoh, Magohb, Mak16, Mcm2, Mcm3, Mcm4, Mcm5, Mcm6,
Mcm7, Mif, Mki67, Morf4l2, Mrpl42, Msh6, Mthfd1, Naa20, Nae1, Nap1l1, Ncapd2, Ncapg2, Ncaph, Ndufa9, Nedd8, Nhp2, Nme2, Npm1, Nsun2, Nucleolin, Nup107, Nup37, Nup85, Oat, Oaz1-ps,
Orc6, Oxct1, P4hb, Pbdc1, Pbk, Pclaf, Pcna, Pgam1, Pgk1, Phf5a, Phgdh, Pim2, Pkm, Plrg1, Pmpcb, Pno1, Pole, Rpa2, Polr2b, Ppa1, Ppia, Ppid, Ppp1ca, Prelid3b, Prim1,
Prmt5, Prpf8, Psat1, Psma2, Psmb7, Psmd12, Psmd14, Psmd6, Pttg1, Rab5if, Rabggtb, Ranbp1, Rars1, Rbmxl1, Rcl1, Rfc4, Rfc5, Rgs1, Rilpl2, Rpa1, Rpl10, Rpl14-ps1, Rpl31-ps17, Rplp0, Rps2,
Rps27l, Rrm1, Rrm2, Rrp15, Ruvbl1, Ruvbl2, Sdhd, Selenoh, Serpine2, Sfr1, Shcbp1, Slbp, Slc25a4, Slc25a5, Slfnlnc, Snhg3, Snhg6, Snrpa1, Snrpb, Snu13, Spry1, Srm, Srsf1, Ssrp1, Stmn1,
Tcp1, Tdg, Tex30, Tfdp1, Tfrc, Timm17a, Timm23, Timm8a1, Tipin, Tmem126a, Top2a, Tpi1, Trip13, Tubb5, Tyms, Uba2, Ubb-ps, Uhrf1, Uqcrfs1, Usp1, Utp4, Xist, Rad51, Ybx3, Zfas1,
Zfp52, Zmat3
